Organism: Homo sapiens
Source: Harmonizome dataset CMAP Signatures of Differentially Expressed Genes for Small Molecules
Set type: small molecule perturbation
Association: gene-small molecule associations by differential expression of gene following small molecule perturbation
Measurement: gene expression by microarray

Increased expression (100):
- CFAP45 (cilia and flagella associated protein 45)
- SEMA3F (semaphorin 3F)
- SDC3 (syndecan 3)
- TLR4 (toll like receptor 4)
- OR7E47P (olfactory receptor family 7 subfamily E member 47 pseudogene)
- TLE4 (TLE family member 4, transcriptional corepressor)
- CEP135 (centrosomal protein 135)
- WDR62 (WD repeat domain 62)
- DLL3 (delta like canonical Notch ligand 3)
- GPLD1 (glycosylphosphatidylinositol specific phospholipase D1)
- RIMS3 (regulating synaptic membrane exocytosis 3)
- NOP14-AS1 (NOP14 antisense RNA 1)
- TSKU (tsukushi, small leucine rich proteoglycan)
- TTC12 (tetratricopeptide repeat domain 12)
- TBX19 (T-box transcription factor 19)
- ZNF609 (zinc finger protein 609)
- SCD (stearoyl-CoA desaturase)
- RUNX3 (RUNX family transcription factor 3)
- TLR2 (toll like receptor 2)
- APOBEC3G (apolipoprotein B mRNA editing enzyme catalytic subunit 3G)
- CASP1 (caspase 1)
- FAM174B (family with sequence similarity 174 member B)
- TRIM9 (tripartite motif containing 9)
- RHOBTB2 (Rho related BTB domain containing 2)
- LRP3 (LDL receptor related protein 3)
- SLC2A8 (solute carrier family 2 member 8)
- TRIM14 (tripartite motif containing 14)
- PPIL2 (peptidylprolyl isomerase like 2)
- HNF4A (hepatocyte nuclear factor 4 alpha)
- RWDD2A (RWD domain containing 2A)
- EIF4G2 (eukaryotic translation initiation factor 4 gamma 2)
- ENG (endoglin)
- OAS1 (2'-5'-oligoadenylate synthetase 1)
- MAPK8IP3 (mitogen-activated protein kinase 8 interacting protein 3)
- PRKAR1B (protein kinase cAMP-dependent type I regulatory subunit beta)
- ARSB (arylsulfatase B)
- S100A11 (S100 calcium binding protein A11)
- RGS10 (regulator of G protein signaling 10)
- ELOVL5 (ELOVL fatty acid elongase 5)
- PRR14L (proline rich 14 like)
- LRP4 (LDL receptor related protein 4)
- SYN2 (synapsin II)
- AVL9 (AVL9 cell migration associated)
- MUC3B (mucin 3B, cell surface associated)
- ZMYM2 (zinc finger MYM-type containing 2)
- CACYBP (calcyclin binding protein)
- IL11RA (interleukin 11 receptor subunit alpha)
- RPS4Y1 (ribosomal protein S4 Y-linked 1)
- KLHL25 (kelch like family member 25)
- NPR1 (natriuretic peptide receptor 1)
- FZR1 (fizzy and cell division cycle 20 related 1)
- UNC119 (unc-119 lipid binding chaperone)
- ZBTB43 (zinc finger and BTB domain containing 43)
- ACE (angiotensin I converting enzyme)
- EGR1 (early growth response 1)
- TRIM23 (tripartite motif containing 23)
- NTF3 (neurotrophin 3)
- LRP1 (LDL receptor related protein 1)
- SLC7A8 (solute carrier family 7 member 8)
- SWAP70 (switching B cell complex subunit SWAP70)
- ABCC9 (ATP binding cassette subfamily C member 9)
- PDAP1 (PDGFA associated protein 1)
- PCDH12 (protocadherin 12)
- SNPH (syntaphilin)
- GIT1 (GIT ArfGAP 1)
- BLZF1 (basic leucine zipper nuclear factor 1)
- SETD1A (SET domain containing 1A, histone lysine methyltransferase)
- PIK3R1 (phosphoinositide-3-kinase regulatory subunit 1)
- IL15 (interleukin 15)
- PCDHB13 (protocadherin beta 13)
- PPP5C (protein phosphatase 5 catalytic subunit)
- EMP1 (epithelial membrane protein 1)
- USF2 (upstream transcription factor 2, c-fos interacting)
- PMEL (premelanosome protein)
- BAIAP3 (BAI1 associated protein 3)
- CPNE7 (copine 7)
- CACFD1 (calcium channel flower domain containing 1)
- ARL3 (ARF like GTPase 3)
- GPX2 (glutathione peroxidase 2)
- AIRE (autoimmune regulator)
- TSSK2 (testis specific serine kinase 2)
- WAS (WASP actin nucleation promoting factor)
- SLC7A7 (solute carrier family 7 member 7)
- CYP3A4 (cytochrome P450 family 3 subfamily A member 4)
- H2AC14 (H2A clustered histone 14)
- DLX4 (distal-less homeobox 4)
- PCK1 (phosphoenolpyruvate carboxykinase 1)
- GPR37 (G protein-coupled receptor 37)
- GRIK5 (glutamate ionotropic receptor kainate type subunit 5)
- HOXB5 (homeobox B5)
- TOM1 (target of myb1 membrane trafficking protein)
- NR2F2 (nuclear receptor subfamily 2 group F member 2)
- GAL3ST4 (galactose-3-O-sulfotransferase 4)
- CASP4 (caspase 4)
- DUSP21 (dual specificity phosphatase 21)
- STMN4 (stathmin 4)
- PECAM1 (platelet and endothelial cell adhesion molecule 1)
- NFKBIB (NFKB inhibitor beta)
- SCARB2 (scavenger receptor class B member 2)
- CYLC1 (cylicin 1)

Decreased expression (97):
AARSD1, ACTR8, ADPRM, AEN, ANXA2P3, APH1B, ARHGAP11A, ARID4A, ATG2B, BRIP1, C1orf56, CAMTA2, CASP7, CHPF, CHRNA5, CHST12, COA7, CORO1A, CTSO, CYP1A1, DENND5B, ECM1, EFNA3, ERF, EXOC5,
FANCC, FCHO1, FKBP10, FLRT3, FZD8, GABBR1, GALK1, GATB, GJC1, GLT8D2, GNG11, GPHN, GPKOW, H3C10, HIRA, HYAL3, IKZF5, IMP3, KDM4D, LYPD1, LYRM2, MAGEH1, MAN2C1, MAP3K2, MBTPS2,
MICALL2, NCS1, NHLRC2, NMD3, NPM3, NUP42, OCLN, OSGEPL1, OSMR, OSR2, PCYT2, POLG2, POLR1F, POTEKP, PPT2, PRAME, PRKX, PROCR, PSKH1, RAB25, RABL6, RANBP17, RGP1, RHPN1-AS1, RIN1,
SCYL2, SLC25A23, SLC50A1, ST3GAL5, STAG3L1, TAGLN, TMEM242, TMEM267, TRMU, TTC23, TUBA3C, TXLNG, UBQLN4, USP32, ZNF124, ZNF14, ZNF280D, ZNF34, ZNF586, ZNF665, ZNF8, ZNF839

Set: xylometazoline-2107
